Organism: Homo sapiens
Source: Enrichr library L1000 Kinase and GPCR Perturbations
Set type: genes differentially expressed after knockdown, knockout, mutation or overexpression of the named gene
Resource: https://clue.io/

Up-regulated or higher (300):
AANAT, ACOT11, ACOXL, ACTL7B, ADAMTS20, ADGB, ADGRE5, ADRA1B, AGBL3, AGFG2, ALDOAP2, ANKRD36BP2, ANKRD53, AP4E1, APBB3, ARHGAP22, ASIC2, ASIC3, ASIP, ASMT, ATP2B3, ATP6V1G2, ATP8B3, B4GALNT1, BCAP29,
BEGAIN, BNIP1, BNIP3L, BPESC1, BPNT1, BRDT, BTC, BTF3P11, BTN2A2, CABP1, CACFD1, CACNA1S, CAMK4, CCDC144A, CCL7, CCR8, CDKN1A, CDY1, CFAP410, CFAP46, CFAP68, CGGBP1, CHMP1B, CHRNB3, CLDN14,
CLN8, CLTC, CNKSR2, CPVL, CRYBA1, CSF2, CTAGE11P, CYLC1, CYLC2, CYP19A1, CYP27A1, DCAF13, DCAKD, DDX4, DELEC1, DGCR6L, DKFZP434C153, DNAJC4, DNMT3L, DOC2A, DUX4L8, EEF1AKMT2, EIF4A2, ELOA2, ETV3,
EXOSC1, FAM13C, FAM182B, FBXL8, FBXO24, FBXO4, FCGR1A, FER1L4, FLJ11292, FLJ13224, FN3K, FOSL1, FOXD2, FOXD3, FRK, FSCN2, GAD2, GARNL3, GFPT1, GLRA1, GLRA3, GLRX, GP5, GPR135, GPR32,
GPR68, GPR75, GPR85, GRIN2D, GUK1, GYPE, H4C7, HCRTR1, HES2, HOXA2, HSPA12A, HTR7, ICAM1, ID2B, IDUA, IFNA2, IGF2R, IGH, IL18R1, IL23A, INPP1, IQSEC2, ITPKA, IZUMO4, KCNK13,
KCNK15, KCNV2, KDELR2, KDM6B, KLHL18, KLK15, KNL1, KRT35, KRT37, LAMB4, LARGE1, LCT, LDHAL6B, LDLR, LGALS4, LIM2, LINC00474, LINC00588, LINC00837, LOC100127886, LOC100130354, LOC100287483, LOC100505960, LOC157562, LOC1720,
LOC51145, LOC57399, LRIT1, LRP10, LRRC3, LRRC36, MAFK, MAGEB3, MAP1A, MAP1LC3B, MAP3K13, MCF2L2, MED8, MINAR1, MKRN3, MMP1, MOK, MON1B, MORC1, MROH9, MSH4, MTMR7, MYH15, MYLK3, MYO7A,
MYO7B, N4BP2L1, NAGLU, NEU1, NEUROG3, NFKB2, NOP14-AS1, NOS3, NOX3, NPBWR2, OMP, OPRM1, OR10H2, OR2F2, OR7E19P, OR7E87P, OSBPL7, P2RX3, PACC1, PAK6, PART1, PBXIP1, PCSK6, PDE6C, PHEX,
PHF24, PIN1P1, PIWIL1, PLA2R1, PLK3, PLOD1, PLSCR2, POLD4, PPEF2, PPFIA4, PPIAL4A, PPP2R5B, PRKAG2, PRKN, PSD, PSMB4, PURG, PVT1, RAB7A, RAB9BP1, RAD21L1, RAP2B, RASSF8, RBMXL2, RBP3,
RENBP, RFX3, ROS1, RPL13P5, RREB1, SARDH, SEMA3D, SENP5, SGCD, SHH, SIRT4, SLC18A3, SLC25A31, SLC25A42, SLC5A12, SLC68A1, SLIT1, SMG7-AS1, SMIM14, SMIM2, SMURF1, SNN, SOCS1, SOX1, SOX30,
SPACA1, SPAM1, SPATA1, SPATA31C2, SPATA31F2P, SPO11, SQSTM1, SRD5A3, SSTR5, ST3GAL2, STIMATE, SYN3, SZT2, TBC1D22B, TEDAR, TEF, THOC5, TIAM1, TIGD6, TM9SF2, TNFSF9, TNIP1, TNP2, TOE1, TP53AIP1,
TRBV10-2, TRMT9B, TRPC3, TTTY2, UBE2D3, UBR4, UCN, UTF1, VHL, VPS53, WDR25, WDR59, XYLB, ZIM2, ZMIZ1, ZMIZ2, ZNF157, ZNF286A, ZNF3, ZNF440, ZNF76, ZNF771, ZNF778, ZNF79, ZPR1P1

Down-regulated or lower (299):
ABCF2, ABI2, ACTG1, ACTR8, ADAM30, ADAM5, AFF2, AGK, AKAP5, ANP32A, AOC2, ATG10, AUNIP, AURKA, BAZ2A, BFSP2, BIRC5, BMP6, BMP8B, BRD8, BUB1, C14ORF56, CACNA1B, CASR, CBX5,
CCDC15, CCNA2, CCNB1, CCNB2, CD160, CDC20, CDC23, CDC25B, CDC25C, CDC7, CDCA8, CENPA, CENPM, CEP72, CFL1, CHAF1A, CKAP5, CLCN4, CNDP2, CNTRL, COPS6, COPS7B, COX10, CPSF4, CPSF6,
CRKL, CRYGA, CSE1L, CUL3, DAB1, DCAF1, DCAF15, DCLRE1B, DDAH1, DENND2D, DHFR, DLGAP1, DR1, DSCC1, DUS2, E2F1, EEF1A1, EEF1G, ELK4, EPCIP, ERAL1, ESPL1, EXOSC2, FABP2, FAM120C,
FAM224A, FANCA, FASTKD2, FCN2, FEN1, FLJ11710, FN3KRP, FOXM1, FRMD8, GABARAPL3, GABRA3, GALR1, GAPDH, GART, GFRA2, GINS3, GIT2, GJA9, GLMN, GNAT2, GPATCH4, GPR45, GRM7, GSN-AS1, GSTCD,
GTSE1, H4C6, HAUS5, HCFC1, HJURP, HMGB1, HNF4G, HR44, HTATSF1, IARS2, ICMT, IFNA10, IFNA6, IL5RA, INVS, JPT2, KCND3, KIAA0509, KIF11, KIF13A, KIF15, KIF18B, KIF20B, KIF22, KIF2C,
KIF4A, KIFC1, KIR2DL1, KIR2DL4, KIR2DS2, KLF12, KLHDC2, KMT2A, KMT2D, KNOP1, KNTC1, KRT84, KRTAP5-9, LBR, LENEP, LGALS13, LOC100131510, LOC100131825, LOC100134713, LOC100507619, LOC441601, LPAL2, LRRC37BP1, LRRN2, LSM5,
MAP7D3, MCM3, MCM4, MCM5, MED12, MELK, MIA2, MIS18A, MMP20, MOGAT2, MPL, MRE11, MRPL19, MSH6, MTNR1A, MYO19, NASP, NCAPD3, NCAPG, NCAPG2, NCAPH, NCOR1, NCR3, NDC80, NDUFB6,
NEK2, NEMP1, NF1, NIF3L1, NOS1, NPY5R, NRF1, NSD1, NSUN7, NUDT1, NUP188, NUP205, ONECUT1, OR12D2, OR1A1, OR52A1, OR5I1, PAPOLG, PARPBP, PAX9, PCDHGA9, PEX1, PHF8, PHLDB1, PIWIL2,
PLA2G2E, PLK4, POLQ, PPIA, PPP2R2B, PRDM11, PREP, PREX2, PRPF31, PTPRJ, PWP1, PYHIN1, RAD51, RERE, RFC1, RFPL2, RHO, RITA1, RNASEH2B, RNF8, RNGTT, RPA1, RPA3, RPL18, RPL19,
RPL21, RPL23A, RPL27, RPL3, RPL30, RPL32, RPL37, RPL41, RPL7A, RPL9, RPLP0, RPLP1, RPS10, RPS15, RPS15A, RPS18, RPS23, RPS24, RPS27, RPS3A, RPS4X, RPSA, RRH, RRP7A, RRP8,
RUNX2, SCIN, SF3B3, SLC17A2, SLC19A4P, SLC25A17, SMC2, SMG6, SMIM8, SPC25, SSBP1, STUM, SUMO4, SUV39H1, TACC3, TAF4, TAOK2, TAS2R16, TAS2R7, TBC1D29P, TFAP4, TGFBRAP1, TIMELESS, TLE1, TMCO1,
TMEM109, TMPO, TNFRSF21, TOPBP1, TRAIP, TRAP1, TTLL5, UBAP2L, UBE2D2, UGDH, UMPS, XRCC1, YIF1B, ZBTB14, ZBTB44, ZBTB7C, ZFP64, ZNF174, ZNF282, ZNF442, ZNF45, ZNF613, ZNF639, ZW10

Gene list: TTK knockdown 96h HT29
